Set: Finasteride-800 mg/kg in Corn Oil-Rat-Liver-0.25d
Species: Rattus norvegicus
Database: Enrichr library DrugMatrix
Set type: genes differentially expressed in rat or human cells and tissues after a compound
Resource: https://ntp.niehs.nih.gov/drugmatrix/

Up-regulated or higher (364):
Tmem14c, Clu, Klf15, Proc, Rnf139, C18h18orf32, Decr1, Ifngr1, UGT1A6, Acox1, Secisbp2l, Ube2b, Chtopl1, Stard10, Mrps28, Rapgef4, Cdk11bl1, Slc25a20, Yipf5, Rab5if, Aldh3a2, Inmt, Tat, Baat, Bsg,
Glyatl2, Babam2, Timm10b, Abcb11, Asgr1, Slco1a1, Ehhadh, S100a16, Acsl1, Enc1, Arf4, Fkbp11, Mlycd, Lamtor1, Nudt4, Gnpnat1, Atp5mc3, Cox7b, Dynll2, Mrps11, Uqcrh, Gls2, Ubxn6, Gk, Txn1,
Eif5, Cpt2, Lactb2, Dmgdh, Atp5f1c, Crot, Avpr1a, Ca3, Rps8, Copb2, Plbd2, CES5, Eif2s2, Zfp354a, Pgam1, Rab11a, Eif2s1, Sult2a1, Esd, Psat1, RGD1565157, Pdk4, Dusp7, Mrpl43, Aspg,
Tmem53, Hp, Tmem135, Tfam, Adtrp, Fads2, Cox7a2l, Naxd, Rhoa, Ung, Tbca, Mgst1, Cyp2c22, Timm13, Icam1, Immt, Tmem205, Emc3, Gckr, Slc6a13, Pnrc1, Apcs, Mfsd2a, Psmc1, Smim14,
Gda, Lrpap1, Psma4, C1qa, Rpl18, Slc38a2, Psmd3, Uqcc2, Cbs, Tprg1l, Snrnp25, Canx, Dpys, Rps20, Psma5, Abcd3, Sult1b1, Rpl23, Gsta3, Mrpl16, Rps19, Mcrip2, Cyp3a18, Hacl1, Rnf10,
Eci3, Gabarap, Adamtsl4, Fmo3, Fbp1, Ndufb7, Tpst2, Pigu, Psmd4, Sds, Tacr1, Pgcka1, Fermt2, Apoa5, Gdi2, Gpat4, Nme2, Havcr1, Zeb1, Tnfaip1, Ndufv2, Acaa2, Rrp7a, Adora1, Cyp3a23-3a1,
Psmb7, C9, Prdx4, Upb1, Acta2, Mrpl9, Mgp, Pfdn5, Tollip, Bckdhb, Apoa1, C17h6orf62-ps1, Cib1, Hspe1, Akap4, Plau, Rpsa, Polg2, Mat1a, Sod1, Dcxr, Sar1b, Dus1l, Psmd6, Plekhf1,
Rarres2, Rps17, Clpx, Pfkfb1, Dohh, Rbis, Hprt1, Mpnd, Zfp598, Ubl3, Timm8a1, Ttc1, Ethe1, Itih4, Ilk, Mrps7, Akr1c14, Cyp1a2, Marchf6, Itih3, Psma6, Entpd4, Acads, Mrpl15, Msrb1,
Mrpl53, Psmc5, Sdf2l1, Vps51, Btg2, Acaa1b, G3bp2, Hsd17b10, Etfb, F5, Dstn, Hadhb, Rpl10a, Etf1, Serpina3c, Pgrmc1, Ccl6, Cdo1, Manf, Srd5a1, Os9, Tmed7, Sc5d, Kcna2, Ran,
Srm, Ppp1ca, Acsl4, As3mt, Nptxr, Atp5mf, Atp6v0b, Arg1, Macrod1, Tmem223, Smim26, Fth1, Gsta2, Lage3, Ndufa3, Mrps23, Ldhal1, Selenow, Ndufb8, Cdc42, Fcgrt, Sult1e1, Uba2, Snw1, Rpl32,
Sephs2, Cyb5a, Hadh, Pcbp1, Slc25a33, Mtss1, Psmb3, Shmt2, Rps5, Timm23, Dph3, Rps10, Gstt3, Psmb4, Acsl3, Eln, Eif4a1, Pdia3, Orm1, Arl1, Pxmp4, Cstb, Ptgis, Thada, Ndfip1,
Acadvl, Pmpca, Ppcs, Ppif, Hpn, Timm10, Kdelr1, RGD1563521, Ninj1, Mgmt, Ftcd, Lamtor2, Cfi, Pemt, Cmbl, Atp6v1f, Chchd3, Tmem11, Suclg1, Prmt2ip, Nr0b2, Ccdc126, Hspb8, Churc1, Pnpla2,
Rida, Rpl35a, Nifk, Tuba1b, Nedd4, Sec11a, Trir, Lcat, Alas1, Yipf1, Cope, Fabp1, Kynu, Ece1, Tyrobp, Timcc, Vdac3, Clec4f, Psmc2, Tsku, Cox5a, Vmp1, Pttg1ip, Hacd2, C1qc,
Mst1, Lsm5, Crat, Masp2, Gch1, Prodh1, Osgin1, Pdlim1, Acat1, Btf3, Anapc2, Mrps24, Dhdds, Ubqln1, Ahcy, Eef1b2, Tmub1, Mal2, Ei24, Pfdn1, Hspa5, Cdc50a, Acadl, Insig2, Pxmp2,
Grpel1, Herpud1, Acadm, Psma1, Idi1, Cars1, Atp5f1d, Ctsh, Kdelr2, Vps25, Cidea, Atp1b1, Abcc2, Rpl39

Down-regulated or lower (236):
Cyp7a1, Adipor2, Apoa2, Ldha, Cth, Chmp5, Zfyve1, HSD3B, Cpb2, Cyp2f4, Cideb, Stbd1, Enpp2, Tmem176a, RGD1565889, Depp1, Cyp2e1, Cdip1, Comt, LOC120101643, Gck, Papolb, Med1, Ghdc, Mpc1,
Prph, Ppie, Cxcl12, Apoc1, Lman1, Gucy1b2, RT1-Da, Banf1, G0s2, Fmo5, Tcea3, Jade1, Popdc2, Mcee, Rnls, Crem, Bkgd, Rmnd5a, Rps3a, Stac3, Serpind1, Cyp8b1, Ugt2b15, Zfp36l1, Id2,
Agxt2, Fetub, Nsdhl, Fabp7, Slco2b1, Slc22a18, Fasn, Trim5, Glod5, Mrfap1, Nme3, Rbp1, Alas2, Gjb1, Sult1a1, Pabir1, Map4k3, Akr1d1, Stat2, Oaf, Ddc, Rps15, Pah, Gsap, Fbxo9,
Sert1, Nr1h4, Txnip, Cyp2c6, Nipsnap3a, Gclm, Spcs3, Dnase1l3, Sdc2, Slc16a1, Alad, Pklr, Ndufb11, Adora3, RGD1561181, Plpp3, Asic3, Mgat4b, Plg, Vtn, Pecr, Ptgr1, Serpina3n, Cp, Pcyt1a,
Cdh1, Slc38a3, Sdhb, Asgr2, Map2k5, Hnrnpk, Stmn1, Gars1, Mtarc1, Csad, Slc25a10, Prdx1, Cpt1a, Isca2, Helz2, Prkd3, Psme2, Haao, Xpo7, Maob, Mif, Zfhx4, Orc4, Akr7a3, Cpn1,
Ugdh, Gbe1, Smad5, Tram1, Selenbp1, St3gal6, Rsl1d1, Dio1, Rpl10, Stag1, Spp2, Ephx2, Gc, Pts, Acly, Pigr, Cpne3, Tsc22d1, Selenop, Pon1, Dnpep, Dpp4, Slpi, Gnmt, Dlc1,
Amfr, C13h1orf115, Gamt, Dab2ip, Ssx2ip, Dhtkd1, Slc39a4, Bri3, Slc19a2, Kgd4, Mag, C4bpa, Ppp1r3c, Adh1c, Slc25a30, Arhgef19, Abcc6, Serping1, Dynlt3, Akr1a1, Inhbe, Ppm1a, Atosb, Klc4, Tmed9,
G6pc1, Fads1, Sparc, Cldn3, Stt3b, Hao2, Hspa8, Pnp, Chdh, Nipsnap1, Cavin3, Slc25a25, Hhex, Hmga2, Ctsc, Hnrnpm, Acp2, Rnf19a, Nlgn2, Cebpa, Gys2, Mtarc2, Tpt1, C4bpb, Lgals8,
Kmt2b, Grhpr, Pyroxd2, C3, Fmo1, Kank1, Rfc1, Ugp2, Abat, Rpl6, Slc37a4, Psme1, Hrg, Hsd17b2, Gldc, Nrep, Gstm1, Shfl, Rps6, Tst, Wbp1l, Slc10a1, Smco4, Smpd1, Tle5,
Hsd17b6, Aox1, Rnase4, Ankrd46, Foxa2, Retsat, Cyp2c11, Reln, Copz1, Cmpk1, Acss2
